lasalocid-6639
Homo sapiens, Harmonizome dataset CMAP Signatures of Differentially Expressed Genes for Small Molecules

Set type: small molecule perturbation
Association: gene-small molecule associations by differential expression of gene following small molecule perturbation
Measurement: gene expression by microarray

Increased expression (99):
- DVL2 (dishevelled segment polarity protein 2)
- DNAJB9 (DnaJ heat shock protein family (Hsp40) member B9)
- BTF3P11 (basic transcription factor 3 pseudogene 11)
- ICAM1 (intercellular adhesion molecule 1)
- DDIT3 (DNA damage inducible transcript 3)
- A1CF (APOBEC1 complementation factor)
- IGHA1 (immunoglobulin heavy constant alpha 1)
- EIF2AK3 (eukaryotic translation initiation factor 2 alpha kinase 3)
- SLC25A37 (solute carrier family 25 member 37)
- RUNX1 (RUNX family transcription factor 1)
- SPRED2 (sprouty related EVH1 domain containing 2)
- NPAS1 (neuronal PAS domain protein 1)
- ING2 (inhibitor of growth family member 2)
- ZNF165 (zinc finger protein 165)
- DOCK6 (dedicator of cytokinesis 6)
- SQSTM1 (sequestosome 1)
- LDHC (lactate dehydrogenase C)
- PARP6 (poly(ADP-ribose) polymerase family member 6)
- INSIG1 (insulin induced gene 1)
- RUNDC3A (RUN domain containing 3A)
- BAGE (B melanoma antigen)
- CXCL3 (C-X-C motif chemokine ligand 3)
- KRT34 (keratin 34)
- LIMD1 (LIM domain containing 1)
- THPO (thrombopoietin)
- SWAP70 (switching B cell complex subunit SWAP70)
- ATF3 (activating transcription factor 3)
- TLK1 (tousled like kinase 1)
- SAMD4A (sterile alpha motif domain containing 4A)
- LOC202181
- DHRS9 (dehydrogenase/reductase 9)
- FYB1 (FYN binding protein 1)
- LLGL1 (LLGL scribble cell polarity complex component 1)
- KMO (kynurenine 3-monooxygenase)
- CDC14B (cell division cycle 14B)
- TUBA3C (tubulin alpha 3c)
- RGS4 (regulator of G protein signaling 4)
- THOC5 (THO complex subunit 5)
- PCDHB17P (protocadherin beta 17 pseudogene)
- DIAPH2-AS1 (DIAPH2 antisense RNA 1)
- POMT2 (protein O-mannosyltransferase 2)
- ENPEP (glutamyl aminopeptidase)
- FGF1 (fibroblast growth factor 1)
- EMX1 (empty spiracles homeobox 1)
- SNN (stannin)
- PYY (peptide YY)
- RPL10L (ribosomal protein L10 like)
- OR1D2 (olfactory receptor family 1 subfamily D member 2)
- UTS2 (urotensin 2)
- UAP1L1 (UDP-N-acetylglucosamine pyrophosphorylase 1 like 1)
- PTPRD (protein tyrosine phosphatase receptor type D)
- PLK4 (polo like kinase 4)
- ENTPD4 (ectonucleoside triphosphate diphosphohydrolase 4)
- C8A (complement C8 alpha chain)
- NPC1 (NPC intracellular cholesterol transporter 1)
- ADAM23 (ADAM metallopeptidase domain 23)
- CXCR4 (C-X-C motif chemokine receptor 4)
- TNFRSF25 (TNF receptor superfamily member 25)
- JUN (Jun proto-oncogene, AP-1 transcription factor subunit)
- FGF4 (fibroblast growth factor 4)
- GSTM5 (glutathione S-transferase mu 5)
- CCKAR (cholecystokinin A receptor)
- FRMD4B (FERM domain containing 4B)
- VAX2 (ventral anterior homeobox 2)
- MAPK14 (mitogen-activated protein kinase 14)
- CHAC1 (ChaC glutathione specific gamma-glutamylcyclotransferase 1)
- LOX (lysyl oxidase)
- PLBD1 (phospholipase B domain containing 1)
- SQLE (squalene epoxidase)
- ERG28 (ergosterol biosynthesis 28 homolog)
- BIRC3 (baculoviral IAP repeat containing 3)
- PDK4 (pyruvate dehydrogenase kinase 4)
- GNA15 (G protein subunit alpha 15)
- LIF (LIF interleukin 6 family cytokine)
- NEK11 (NIMA related kinase 11)
- MPZ (myelin protein zero)
- TIMELESS (timeless circadian regulator)
- TGFA (transforming growth factor alpha)
- KCNAB1 (potassium voltage-gated channel subfamily A regulatory beta subunit 1)
- RTCA (RNA 3'-terminal phosphate cyclase)
- PIN1P1 (peptidylprolyl cis/trans isomerase, NIMA-interacting 1 pseudogene 1)
- XBP1 (X-box binding protein 1)
- STS (steroid sulfatase)
- CEACAM3 (CEA cell adhesion molecule 3)
- RPL35A (ribosomal protein L35a)
- JUND (JunD proto-oncogene, AP-1 transcription factor subunit)
- WNT8B (Wnt family member 8B)
- TNFAIP3 (TNF alpha induced protein 3)
- OPRPN (opiorphin prepropeptide)
- KCNB1 (potassium voltage-gated channel subfamily B member 1)
- UBE2B (ubiquitin conjugating enzyme E2 B)
- PPP1R15A (protein phosphatase 1 regulatory subunit 15A)
- C1orf54 (chromosome 1 open reading frame 54)
- DDIT4 (DNA damage inducible transcript 4)
- TRIB3 (tribbles pseudokinase 3)
- CXCL2 (C-X-C motif chemokine ligand 2)
- CDR2 (cerebellar degeneration related protein 2)
- HERPUD1 (homocysteine inducible ER protein with ubiquitin like domain 1)
- FLT3LG (fms related receptor tyrosine kinase 3 ligand)

Decreased expression (95):
- LINS1 (lines homolog 1)
- CACNA2D2 (calcium voltage-gated channel auxiliary subunit alpha2delta 2)
- IFT56 (intraflagellar transport 56)
- NFKBIL1 (NFKB inhibitor like 1)
- NOL12 (nucleolar protein 12)
- HAMP (hepcidin antimicrobial peptide)
- ALOX12P2 (arachidonate 12-lipoxygenase pseudogene 2)
- DLK2 (delta like non-canonical Notch ligand 2)
- SCEL (sciellin)
- OBSCN (obscurin, cytoskeletal calmodulin and titin-interacting RhoGEF)
- COL9A2 (collagen type IX alpha 2 chain)
- ID3 (inhibitor of DNA binding 3)
- LY6G5C (lymphocyte antigen 6 family member G5C)
- CLBA1 (clathrin binding box of aftiphilin containing 1)
- TRAIP (TRAF interacting protein)
- TUBA4B (tubulin alpha 4b)
- CES3 (carboxylesterase 3)
- F7 (coagulation factor VII)
- LOC730101 (uncharacterized LOC730101)
- LRP5L (LDL receptor related protein 5 like (pseudogene))
- MDFI (MyoD family inhibitor)
- CNGA1 (cyclic nucleotide gated channel subunit alpha 1)
- CCNO (cyclin O)
- NDP (norrin cystine knot growth factor NDP)
- ZNF268 (zinc finger protein 268)
- TNKS2 (tankyrase 2)
- MRM1 (mitochondrial rRNA methyltransferase 1)
- SLC39A1 (solute carrier family 39 member 1)
- CCDC85C (coiled-coil domain containing 85C)
- PRF1 (perforin 1)
- ZNF219 (zinc finger protein 219)
- B3GNT4 (UDP-GlcNAc:betaGal beta-1,3-N-acetylglucosaminyltransferase 4)
- BTBD8 (BTB domain containing 8)
- PLSCR2 (phospholipid scramblase 2)
- H4C4 (H4 clustered histone 4)
- ZNF749 (zinc finger protein 749)
- RPRM (reprimo, TP53 dependent G2 arrest mediator homolog)
- KIAA0753 (KIAA0753)
- ANXA2P1 (annexin A2 pseudogene 1)
- MXD3 (MAX dimerization protein 3)
- PLXNB3 (plexin B3)
- SAYSD1 (SAYSVFN motif domain containing 1)
- DDN (dendrin)
- MAGEH1 (MAGE family member H1)
- KRT24 (keratin 24)
- KIAA0319L (KIAA0319 like)
- LOC100287590
- CUZD1 (CUB and zona pellucida like domains 1)
- CHMP6 (charged multivesicular body protein 6)
- GIT1 (GIT ArfGAP 1)
- UGT8 (UDP glycosyltransferase 8)
- CYP2B7P (cytochrome P450 family 2 subfamily B member 7, pseudogene)
- PGCKA1 (PDCD10 and GCKIII kinases associated 1)
- KLHL29 (kelch like family member 29)
- CYBRD1 (cytochrome b reductase 1)
- HOXA4 (homeobox A4)
- CYP2J2 (cytochrome P450 family 2 subfamily J member 2)
- HLA-DMA (major histocompatibility complex, class II, DM alpha)
- PDE12 (phosphodiesterase 12)
- SIX3 (SIX homeobox 3)
- GPNMB (glycoprotein nmb)
- PHEX (phosphate regulating endopeptidase X-linked)
- DNM3 (dynamin 3)
- FOXC1 (forkhead box C1)
- DRC9 (dynein regulatory complex subunit 9)
- MDM4 (MDM4 regulator of p53)
- CFAP45 (cilia and flagella associated protein 45)
- DTX2 (deltex E3 ubiquitin ligase 2)
- PAK3 (p21 (RAC1) activated kinase 3)
- CNN2 (calponin 2)
- MICAL1 (microtubule associated monooxygenase, calponin and LIM domain containing 1)
- FBXO22 (F-box protein 22)
- EDIL3 (EGF like and discoidin domains 3)
- DBF4B (DBF4B-CDC7 kinase regulatory subunit)
- KIR2DS1 (killer cell immunoglobulin like receptor, two Ig domains and short cytoplasmic tail 1)
- TBC1D22B (TBC1 domain family member 22B)
- DEF6 (DEF6 guanine nucleotide exchange factor)
- LMO7 (LIM domain 7)
- TINAGL1 (tubulointerstitial nephritis antigen like 1)
- HOXA1 (homeobox A1)
- CWF19L1 (CWF19 like cell cycle control factor 1)
- GJA8 (gap junction protein alpha 8)
- HHAT (hedgehog acyltransferase)
- IL12B (interleukin 12B)
- ARSB (arylsulfatase B)
- PRR15L (proline rich 15 like)
- H1-6 (H1.6 linker histone, cluster member)
- NPM3 (nucleophosmin/nucleoplasmin 3)
- CYP4F8 (cytochrome P450 family 4 subfamily F member 8)
- GLS2 (glutaminase 2)
- PMFBP1 (polyamine modulated factor 1 binding protein 1)
- ARR3 (arrestin 3)
- SLC25A21 (solute carrier family 25 member 21)
- HOXC10 (homeobox C10)
- TXK (TXK tyrosine kinase)
